GSE242290 1 V 4 GLUTATHIONE HUMAN
Homo sapiens, Enrichr library RummaGEO DrugPerturbations 2025

Study: GSE242290
Set type: genes differentially expressed after treatment with a drug or compound
Resource: https://rummageo.com/

Up-regulated or higher (93):
- ABCA1 (ATP binding cassette subfamily A member 1)
- ALDH1B1 (aldehyde dehydrogenase 1 family member B1)
- ANP32A (acidic nuclear phosphoprotein 32 family member A)
- ATP2B4 (ATPase plasma membrane Ca2+ transporting 4)
- AURKA (aurora kinase A)
- B4GALNT3 (beta-1,4-N-acetyl-galactosaminyltransferase 3)
- BMP7 (bone morphogenetic protein 7)
- C13orf42 (chromosome 13 open reading frame 42)
- CA7 (carbonic anhydrase 7)
- CACYBP (calcyclin binding protein)
- CADM1 (cell adhesion molecule 1)
- CCT3 (chaperonin containing TCP1 subunit 3)
- CCT5 (chaperonin containing TCP1 subunit 5)
- CCT6A (chaperonin containing TCP1 subunit 6A)
- CDHR1 (cadherin related family member 1)
- CFAP20DC (CFAP20 domain containing)
- CLSTN1 (calsyntenin 1)
- CNN3 (calponin 3)
- CREB1 (cAMP responsive element binding protein 1)
- CSRNP3 (cysteine and serine rich nuclear protein 3)
- DCAF17 (DDB1 and CUL4 associated factor 17)
- DDX39B (DExD-box helicase 39B)
- DLAT (dihydrolipoamide S-acetyltransferase)
- DMD (dystrophin)
- EARS2 (glutamyl-tRNA synthetase 2, mitochondrial)
- EEF2KMT (eukaryotic elongation factor 2 lysine methyltransferase)
- ELOVL6 (ELOVL fatty acid elongase 6)
- ERCC2 (ERCC excision repair 2, TFIIH core complex helicase subunit)
- FAAP100 (FA core complex associated protein 100)
- FLII (FLII actin remodeling protein)
- FOXG1 (forkhead box G1)
- FUZ (fuzzy planar cell polarity protein)
- FZD10 (frizzled class receptor 10)
- GBGT1 (globoside alpha-1,3-N-acetylgalactosaminyltransferase 1 (FORS blood group))
- GPBP1 (GC-rich promoter binding protein 1)
- GPR18 (G protein-coupled receptor 18)
- HAND2 (heart and neural crest derivatives expressed 2)
- HSP90AA1 (heat shock protein 90 alpha family class A member 1)
- HSP90AB1 (heat shock protein 90 alpha family class B member 1)
- IPO4 (importin 4)
- LAMC3 (laminin subunit gamma 3)
- LDLR (low density lipoprotein receptor)
- LUC7L (LUC7 like)
- MACROH2A2 (macroH2A.2 histone)
- MBD4 (methyl-CpG binding domain 4, DNA glycosylase)
- MCPH1 (microcephalin 1)
- MOGAT2 (monoacylglycerol O-acyltransferase 2)
- MRPS27 (mitochondrial ribosomal protein S27)
- MRRF (mitochondrial ribosome recycling factor)
- NCOA3 (nuclear receptor coactivator 3)
- NOP56 (NOP56 ribonucleoprotein)
- NUP88 (nucleoporin 88)
- PA2G4 (proliferation-associated 2G4)
- PBDC1 (polysaccharide biosynthesis domain containing 1)
- PCYT2 (phosphate cytidylyltransferase 2, ethanolamine)
- PDHA1 (pyruvate dehydrogenase E1 subunit alpha 1)
- PEMT (phosphatidylethanolamine N-methyltransferase)
- PINX1 (PIN2 (TERF1) interacting telomerase inhibitor 1)
- POLE2 (DNA polymerase epsilon 2, accessory subunit)
- PRMT2IP (PRMT2 interacting protein)
- PSMC1 (proteasome 26S subunit, ATPase 1)
- PTGS1 (prostaglandin-endoperoxide synthase 1)
- PTN (pleiotrophin)
- PXMP2 (peroxisomal membrane protein 2)
- RANBP1 (RAN binding protein 1)
- RRP7A (ribosomal RNA processing 7 homolog A)
- S1PR3 (sphingosine-1-phosphate receptor 3)
- SELENOS (selenoprotein S)
- SELENOT (selenoprotein T)
- SFPQ (splicing factor proline and glutamine rich)
- SLC16A3 (solute carrier family 16 member 3)
- SLC1A6 (solute carrier family 1 member 6)
- SOAT2 (sterol O-acyltransferase 2)
- SRCIN1 (SRC kinase signaling inhibitor 1)
- SRP68 (signal recognition particle 68)
- SRSF2 (serine and arginine rich splicing factor 2)
- STARD4 (StAR related lipid transfer domain containing 4)
- TAC4 (tachykinin precursor 4)
- TMEM52 (transmembrane protein 52)
- TMEM97 (transmembrane protein 97)
- TNPO2 (transportin 2)
- TOR4A (torsin family 4 member A)
- TSPAN12 (tetraspanin 12)
- TTC38 (tetratricopeptide repeat domain 38)
- TUBA1C (tubulin alpha 1c)
- TUNAR (transmembrane neural differentiation associated intracellular calcium regulator)
- UFL1 (UFM1 specific ligase 1)
- URB2 (URB2 ribosome biogenesis homolog)
- XPO5 (exportin 5)
- XRCC5 (X-ray repair cross complementing 5)
- YWHAE (tyrosine 3-monooxygenase/tryptophan 5-monooxygenase activation protein epsilon)
- ZNF284 (zinc finger protein 284)
- ZNF883 (zinc finger protein 883)

Down-regulated or lower (120):
ANKRD11, ARAP1, ARID1B, ASNS, ASS1, ASTN1, BARX1, BEST1, BTG1, C1RL, CALCOCO2, CCND2, CGAS, CHODL, CLCN3, CLCN5, CLCN7, COL21A1, CREBRF, CTNS, CYP2R1, DCTN2, DDIT3, DDIT4, DDX43,
DGKD, DSCAM, ELOVL2, ERMAP, EXO1, EXOC4, EYA2, FECH, FLG, FNIP2, FOLH1, FYN, GNPTAB, GPD2, GPRIN1, GPX8, GRB10, GRM8, GSTP1, GYPC, HDAC4, HEXA, HJURP, HMOX1, ING4,
INPP5B, ITGA9, KIAA0586, KLF9, LARP6, MAP1LC3B, MAX, MKX, MLLT10, MORC4, MXD1, MYO5B, NPC2, NXPE3, PACS2, PAPOLG, PARP16, PCDHB5, PCK2, PHGDH, PHKA1, PIR, PMAIP1, PRODH, PRRT3,
PSPH, PUM1, RAB3IP, RAPGEF3, RENBP, RGMB, RIPK4, RNF19B, RSPH6A, SARS1, SEPTIN6, SERAC1, SERPINB6, SHC2, SLC1A4, SLC4A8, SMIM10L1, SNX25, SOX3, SPATS2, STS, STX3, STYK1, TAFA4, TAFA5,
TALDO1, TCEAL9, TENM4, TFE3, TKT, TMEM14C, TMEM170A, TMEM260, TRIM56, TTC17, TTC28, TTLL1, UAP1L1, VEGFA, VSIG2, VSNL1, WDR45, YIPF4, ZNF329, ZNF536
